Organism: Homo sapiens
Source: Enrichr library LINCS L1000 Chem Pert
Set type: genes differentially expressed after treatment with a drug or compound
Resource: https://clue.io/

Up-regulated or higher (146):
RUSF1, DHRS2, ADCY2, DMWD, DEFB1, ARIH1, ANK1, KIF18B, CARMIL1, SLC14A2, ARHGAP35, CHMP6, CAPG, NOS3, HTR5A, ANXA2P2, PAX8, ILK, DPT, RRAGA, BCL10, C5, ACO2, BDH2, NOX4,
EMC7, TALDO1, CAPRIN1, KIRREL1, TFAP2A, SGF29, CEP72, HDAC6, RAP1GAP, CDC25B, ADCYAP1, ACTB, KANSL2, DIPK2B, COL1A1, PLS1, CYB5B, BCKDK, POLE2, BAZ2A, E2F3, DYNC1LI2, DPM2, B4GALT4, VPS26C,
DBH, LAMB4, HNF4G, AQP1, ATP1A1, GCAT, ARHGAP22, ATP2B1, KIF5B, DKFZP434A062, BMP10, ARHGAP19, JPT2, CD6, CA4, IFNA2, ERAP1, NUP62, TANC2, JAK3, ALDH3B1, IL4R, HGD, CFH, AQP7,
APBA1, ANP32A, CNPY2, NTRK2, PKIG, EHD1, KCNJ12, WASHC3, CYP2R1, ADD3, PYCR1, AGO2, EOLA1, ANPEP, GTF2H2B, DLEC1, KRT12, CD244, CACNB1, EPOR, XRCC4, NOX5, FBXL12, DPP3, BCLAF1,
ITGA2B, DAP, SYNGR3, ADH5, AOX1, PTK2B, ATP2C1, EN1, XPO7, DHRS7, CDC42EP4, PNLIPRP2, C1orf35, DEXI, INPP5D, ADAM28, NR0B1, CHMP1B, ARHGEF6, BHLHE40, DBI, CA6, DPY19L4, AP2S1, BCL6,
FBXO24, CALU, ATF1, ACVR1, EIF4E, NR0B2, REEP5, CCDC144A, CLDN7, CYP2A6, FMO2, PPP1CC, GSDME, CDK13, ABCA4, IL17RC, FXYD5, TBC1D1, C2CD2L, ARHGAP33, HNRNPH3

Down-regulated or lower (109):
- ACOT7 (acyl-CoA thioesterase 7)
- ADGRE3 (adhesion G protein-coupled receptor E3)
- ALOX12 (arachidonate 12-lipoxygenase, 12S type)
- ALOX12B (arachidonate 12-lipoxygenase, 12R type)
- AMBRA1 (autophagy and beclin 1 regulator 1)
- AMD1 (adenosylmethionine decarboxylase 1)
- AMH (anti-Mullerian hormone)
- ANO10 (anoctamin 10)
- APAF1 (apoptotic peptidase activating factor 1)
- API5 (apoptosis inhibitor 5)
- APLNR (apelin receptor)
- APMAP (adipocyte plasma membrane associated protein)
- APOC4 (apolipoprotein C4)
- ARAP3 (ArfGAP with RhoGAP domain, ankyrin repeat and PH domain 3)
- ARL1 (ARF like GTPase 1)
- ASGR2 (asialoglycoprotein receptor 2)
- ASS1 (argininosuccinate synthase 1)
- ATP8B4 (ATPase phospholipid transporting 8B4 (putative))
- AVEN (apoptosis and caspase activation inhibitor)
- BATF (basic leucine zipper ATF-like transcription factor)
- BBLN (bublin coiled coil protein)
- BCL6 (BCL6 transcription repressor)
- BCLAF1 (BCL2 associated transcription factor 1)
- BRCA2 (BRCA2 DNA repair associated)
- C11orf71 (chromosome 11 open reading frame 71)
- CALM1 (calmodulin 1)
- CAMK2A (calcium/calmodulin dependent protein kinase II alpha)
- CBFA2T2 (CBFA2/RUNX1 partner transcriptional co-repressor 2)
- CCDC177 (coiled-coil domain containing 177)
- CCDC33 (coiled-coil domain containing 33)
- CCDC40 (coiled-coil domain 40 molecular ruler complex subunit)
- CCNK (cyclin K)
- CD3G (CD3 gamma subunit of T-cell receptor complex)
- CD4 (CD4 molecule)
- CDC14B (cell division cycle 14B)
- CDC16 (cell division cycle 16)
- CETP (cholesteryl ester transfer protein)
- CHRNA4 (cholinergic receptor nicotinic alpha 4 subunit)
- CNOT4 (CCR4-NOT transcription complex subunit 4)
- COA1 (cytochrome c oxidase assembly factor 1)
- COL2A1 (collagen type II alpha 1 chain)
- COPE (coat protein complex I subunit epsilon)
- COPS7B (COP9 signalosome subunit 7B)
- COPS8 (COP9 signalosome subunit 8)
- COX5B (cytochrome c oxidase subunit 5B)
- CRISP3 (cysteine rich secretory protein 3)
- CRK (CRK proto-oncogene, adaptor protein)
- CRYZ (crystallin zeta)
- DDX27 (DEAD-box helicase 27)
- DDX60 (DExD/H-box helicase 60)
- DEGS1 (delta 4-desaturase, sphingolipid 1)
- DPY19L2P2 (DPY19L2 pseudogene 2)
- DR1 (down-regulator of transcription 1)
- DSG2 (desmoglein 2)
- EED (embryonic ectoderm development)
- EFHD1 (EF-hand domain family member D1)
- EID1 (EP300 interacting inhibitor of differentiation 1)
- EIF4EBP1 (eukaryotic translation initiation factor 4E binding protein 1)
- ENPP1 (ectonucleotide pyrophosphatase/phosphodiesterase 1)
- EPB41L1 (erythrocyte membrane protein band 4.1 like 1)
- ESRRA (estrogen related receptor alpha)
- FCMR (Fc mu receptor)
- FERMT2 (FERM domain containing kindlin 2)
- FGA (fibrinogen alpha chain)
- FKBP4 (FKBP prolyl isomerase 4)
- FOLH1 (folate hydrolase 1)
- GATA2 (GATA binding protein 2)
- GMIP (GEM interacting protein)
- GNAT1 (G protein subunit alpha transducin 1)
- GNPDA1 (glucosamine-6-phosphate deaminase 1)
- GUCY1A2 (guanylate cyclase 1 soluble subunit alpha 2)
- H2AC4 (H2A clustered histone 4)
- H2AC6 (H2A clustered histone 6)
- H2BC5 (H2B clustered histone 5)
- HAL (histidine ammonia-lyase)
- HLA-DRA (major histocompatibility complex, class II, DR alpha)
- HTR3A (5-hydroxytryptamine receptor 3A)
- IARS2 (isoleucyl-tRNA synthetase 2, mitochondrial)
- IGF2BP2 (insulin like growth factor 2 mRNA binding protein 2)
- IGF2R (insulin like growth factor 2 receptor)
- IGFALS (insulin like growth factor binding protein acid labile subunit)
- IKBKE (inhibitor of nuclear factor kappa B kinase subunit epsilon)
- IL1R1 (interleukin 1 receptor type 1)
- ITIH4 (inter-alpha-trypsin inhibitor heavy chain 4)
- JADE2 (jade family PHD finger 2)
- KNOP1 (lysine rich nucleolar protein 1)
- LHX1 (LIM homeobox 1)
- LINC00574 (long independently transcribed non-coding RNA 574)
- MFNG (MFNG O-fucosylpeptide 3-beta-N-acetylglucosaminyltransferase)
- NALF2 (NALCN channel auxiliary factor 2)
- NRSN2 (neurensin 2)
- OXCT1 (3-oxoacid CoA-transferase 1)
- PARD3 (par-3 family cell polarity regulator)
- PDE4DIP (phosphodiesterase 4D interacting protein)
- PHC1 (polyhomeotic homolog 1)
- PIGB (phosphatidylinositol glycan anchor biosynthesis class B)
- PPP1R15A (protein phosphatase 1 regulatory subunit 15A)
- PRCP (prolylcarboxypeptidase)
- RHOV (ras homolog family member V)
- RPL39L (ribosomal protein L39 like)
- RPS6KA1 (ribosomal protein S6 kinase A1)
- SCP2 (sterol carrier protein 2)
- SNX6 (sorting nexin 6)
- STAT5B (signal transducer and activator of transcription 5B)
- TAF7L (TATA-box binding protein associated factor 7 like)
- TBPL1 (TATA-box binding protein like 1)
- TGFBR2 (transforming growth factor beta receptor 2)
- TMEM230 (transmembrane protein 230)
- ZC2HC1C (zinc finger C2HC-type containing 1C)

Gene list: CPC006 MDST8 6H-phorbol-12-myristate-13-acetate (pma)-10.0
